Gene list: BRD-K47756270
Species: Homo sapiens
Database: Harmonizome dataset LINCS L1000 CMAP Chemical Perturbation Consensus Signatures
Set type: small molecule perturbation
Association: gene-small molecule associations by differential expression of gene following small molecule perturbation
Measurement: gene expression by L1000 assay

Increased expression (203):
RAB3GAP1 GAA TUG1 GOSR1 HS2ST1 SYNE2 PRRC2C PIM1 APP CD4 PTPRZ1 SFPQ SECISBP2L YLPM1 CDH2 AHI1 INHBE EP300 C6orf62 TPR CILK1 ENPP2 CCDC93 EFNA1 ZC3H11A
STAG1 PTBP2 TMEM39A NPPB KCTD3 CD36 RAB5A ATP9B YY1AP1 WWOX GOLPH3 NBR1 OPRPN PER2 NOVA1 B4GALT4 YTHDC2 PRKAR1A HNRNPA2B1 PAFAH1B1 LAMP1 MAGEA1 DHX15 COL9A1 NHLRC2
MYO9A HIVEP1 NR5A2 KAT2B GARS1 GCC2 GOLGB1 CCDC47 LRP1 OXSR1 COL9A2 PRKD1 TTC19 STXBP3 TRIB1 KLF10 QSOX1 SLTM ATP2B1 VEZF1 HNRNPR SRSF5 PCSK5 SLC6A2 CLCN5
ZNF146 MMP20 TGOLN2 ARID5B LTN1 UBE3A ACSL1 SEZ6L TNXB LIMS1 LAPTM4A SMC5 PLCXD1 CASC3 ADAMTS9 ENOSF1 CCL23 KCTD9 ARIH1 SF3A1 EXT1 PLOD2 KLF11 INSM1 ZFAND6
FNBP1L SEPTIN7 ST3GAL1 NCOA1 LTB4R H2BC11 TADA2A RAB7A GRB14 ZNF268 TPP1 SLC20A1 PACSIN2 KDR ST8SIA1 NES TMX4 ERP29 MMP16 PHACTR2 NLGN4X BTAF1 CDC73 RNF24 QTRT2
DEK SOCS3 FOXJ3 SDC3 PLA2G1B QKI TAB2 HNRNPU HNRNPM CDON ANGPT2 OS9 SRSF11 KDM6A MEX3C PLAGL1 NUP50 VCL DDX5 NAP1L2 ETAA1 CNTN1 PGRMC2 COL5A3 LRRC36
LRP4 STX2 ASTN1 SLC30A10 PTPN2 KDM3A BUB3 RORB GFPT2 ATXN7L3B ZNF654 TMED5 ATG3 EIF4A2 GREM2 TRA2B SOX5 CHTOP PIWIL2 RNMT RASSF2 APOOL TRPS1 PDGFD ADCY1
FAM168B SEZ6L2 SPAST TACC1 DENND5B ATMIN BCL3 MROH7 DMXL1 GTPBP2 RALGAPA1 DYRK1A NARS1 USP6NL NDFIP1 ZXDC BCL2L13 DDX17 GARRE1 SMCHD1 TUBB2B SMC1A EIF4G2 DPYSL3 TMA16
AMELX ZNF667 MAP4K5

Decreased expression (238):
CBR1, ANAPC15, P2RX5, BCS1L, GATA2, CD48, ASMTL, ST6GALNAC2, KIT, RUVBL2, LYN, NDUFA7, CEACAM6, TIMM10, LY86, C19orf53, NDUFA3, PAX8, GM2A, CYP27A1, SMU1, MRPL57, OAS2, IFT88, C8orf44,
LPAR3, LINC00623, CYBA, HSP90B2P, ITGB5, SNRPD2, APOBEC3G, RTP4, RPL29, IFIT3, ATP5MC1, XAF1, IFIT1, NQO1, STK25, STOML2, SEMA3F, RPL35, RSAD2, IFI44L, GADD45GIP1, HACD3, BCL11A, NT5C3A, BDH1,
CEACAM5, EPHA4, TRMT112, TRIM48, SUGCT, NQO2, STK16, DFFA, ELOB, MS4A1, HERC6, TMEM209, IFIT5, GATA3, CRLF1, NTHL1, GSTP1, NDUFS8, NOP10, IFIH1, CACNA2D2, HMGB1, GUCY1A1, ICAM3, MED18,
TDRD3, LAMTOR2, PTPRT, HINT1, PSMA7, PMS2P5, JAM3, CUTC, DCAKD, ZMAT4, UQCC1, CDH3, CTSS, KRT6A, POLR2L, ADCY9, STX1A, ATG7, DEF8, ZNRD2, CD37, KIR3DL3, NELFCD, RIGI, FEV,
DDX60, FLAD1, MRPL44, PLN, FUZ, GPER1, MCF2L, IGBP1, PPP1R7, FKBP1B, CYP2J2, CIAO1, THAP4, COPS8, CD1C, RTF2, NDUFB3, CD79B, PAFAH1B2, UCHL1, SAMD9, LDAF1, DNAAF5, LSM12, FCER1A,
OPHN1, TGIF2, COPS2, PHYHIP, IFI44, ZNF576, RFC3, PTENP1, PYCARD, ATP5PO, C2CD2, RAB38, BANK1, ZFTRAF1, ATF7, EDF1, ENTPD1, SCNM1, CRYL1, VPS11, DDN, ARL6IP5, OR7C2, IFITM1, SMIM8,
RPL38, CACNB3, MRPS34, PRSS23, HLA-A, SP100, MRPL23, CORO1A, CD74, MAL, SSR3, ARHGEF5, CDKL2, GTF3A, HSPA14, LINC00474, TXN, PDE4DIP, PAM16, GPR65, PSME1, MFF, SEPTIN4, COPS7B, SLIRP,
SNRNP25, RNF115, NDUFA8, IKZF2, CASP2, BFAR, MXRA7, SLC2A9, PCSK2, KLF5, HEY1, MRPL48, COMMD9, GEMIN6, POLE3, SLC6A12, CUEDC2, FBXL2, CAMK2G, ADRM1, MSH2, C1orf35, NDUFB7, POLR1D, RPL36,
MYO1B, EIF3I, NUBP2, NDUFB8, CACNG3, SS18L2, SLC44A4, SLC41A3, OSM, GABRA1, IFIT2, AKR1B1, PERP, DECR2, CCNB1IP1, NHP2, PAFAH1B3, SNRPF, CWF19L1, ZNF536, PPP4C, ZNF195, CHRNB1, DNAAF11, OAS3,
NTM, RHOH, AKAP5, GID8, OASL, PRDX2, ACP6, RRP9, MRPS18A, SLC6A15, SIX1, CSTA, CDK6
